Set: CB-01-MR53_0.01uM
Species: Homo sapiens
Database: Harmonizome dataset NIBR DRUG-seq U2OS MoA Box Gene Expression Profiles
Description: Dose=0.01uM, Firategrast, Integrin alpha4beta7 (LPAM-1) Antagonists;Integrin alpha4beta1 (VLA-4) Antagonists targeting ITGA4 (Novartis, 9935681)
Link: https://pubchem.ncbi.nlm.nih.gov/compound/9935681
Set type: drug perturbation
Association: gene-drug perturbation associations by differential expression of gene following drug perturbation
Measurement: gene expression by RNA-seq

Increased expression (3):
RPL28, RPS24, SPCS1
